Gene list: 3d SUL
Species: Rattus norvegicus
Database: Enrichr library TG GATES 2020
Set type: genes differentially expressed in rat or human cells and tissues after a compound
Resource: https://toxico.nibiohn.go.jp/english/

Genes (94):
- Nusap1 (nucleolar and spindle associated protein 1)
- Cav2 (caveolin 2)
- Racgap1 (Rac GTPase-activating protein 1)
- Scd (stearoyl-CoA desaturase)
- Plxnb1 (plexin B1)
- Klf15 (KLF transcription factor 15)
- Il7 (interleukin 7)
- Dmac2l (distal membrane arm assembly component 2 like)
- Wfdc21 (WAP four-disulfide core domain 21)
- PRSS43
- Gstm3 (glutathione S-transferase mu 3)
- Bub1 (BUB1 mitotic checkpoint serine/threonine kinase)
- Gsta3 (glutathione S-transferase alpha 3)
- Fbxl17l1 (F-box and leucine-rich repeat protein 17 like 1)
- Aldh1a1 (aldehyde dehydrogenase 1 family, member A1)
- Ttk (Ttk protein kinase)
- Lmnb1 (lamin B1)
- Crym (crystallin, mu)
- Ppp1r3b (protein phosphatase 1, regulatory subunit 3B)
- S100a9 (S100 calcium binding protein A9)
- LOC100366216
- Lbp (lipopolysaccharide binding protein)
- Knstrn (kinetochore-localized astrin/SPAG5 binding protein)
- Arhgap11a (Rho GTPase activating protein 11A)
- Ifit3 (interferon-induced protein with tetratricopeptide repeats 3)
- Nuf2 (NUF2 component of NDC80 kinetochore complex)
- Ect2 (epithelial cell transforming 2)
- Cdca3 (cell division cycle associated 3)
- Eeig2 (EEIG family member 2)
- Spc25 (SPC25 component of NDC80 kinetochore complex)
- Plk4 (polo-like kinase 4)
- Bcl6b (BCL6B, transcription repressor)
- Pptc7 (protein phosphatase targeting COQ7)
- Cyp2d4 (cytochrome P450, family 2, subfamily d, polypeptide 4)
- Prlr (prolactin receptor)
- Dlgap5 (DLG associated protein 5)
- Tubb6 (tubulin, beta 6 class V)
- Usp2 (ubiquitin specific peptidase 2)
- Nqo1 (NAD(P)H quinone dehydrogenase 1)
- Mbnl3 (muscleblind-like splicing regulator 3)
- Cdk1 (cyclin-dependent kinase 1)
- Pla2g2a (phospholipase A2 group IIA)
- Apoa4 (apolipoprotein A4)
- Kif18b (kinesin family member 18B)
- Hmmr (hyaluronan-mediated motility receptor)
- Mtmr7 (myotubularin related protein 7)
- Akr1d1 (aldo-keto reductase family 1, member D1)
- Pf4 (platelet factor 4)
- Prc1 (protein regulator of cytokinesis 1)
- Pdk1 (pyruvate dehydrogenase kinase 1)
- LOC102547700 (uncharacterized LOC102547700)
- Slco1a6 (solute carrier organic anion transporter family, member 1a6)
- Rbfa (ribosome binding factor A)
- Top2a (DNA topoisomerase II alpha)
- GM4961
- Sigmar1 (sigma non-opioid intracellular receptor 1)
- Plcxd2 (phosphatidylinositol-specific phospholipase C, X domain containing 2)
- Edc3 (enhancer of mRNA decapping 3)
- Prnp (prion protein)
- Cyp1a2 (cytochrome P450, family 1, subfamily a, polypeptide 2)
- Etfbkmt (electron transfer flavoprotein subunit beta lysine methyltransferase)
- Ccnb2 (cyclin B2)
- Kif20a (kinesin family member 20A)
- LOC134484068 (testis-specific gene A8 protein-like)
- Ugt2b1 (UDP glucuronosyltransferase 2 family, polypeptide B1)
- Etv6 (ETS variant transcription factor 6)
- Iqgap3 (IQ motif containing GTPase activating protein 3)
- Slc2a5 (solute carrier family 2 member 5)
- Il1b (interleukin 1 beta)
- Kif22 (kinesin family member 22)
- Smc2 (structural maintenance of chromosomes 2)
- Cyp4a3 (cytochrome P450, family 4, subfamily a, polypeptide 3)
- Cdkn3 (cyclin-dependent kinase inhibitor 3)
- Serpina7 (serpin family A member 7)
- Pklr (pyruvate kinase L/R)
- Shcbp1 (SHC binding and spindle associated 1)
- Pkdcc (protein kinase domain containing, cytoplasmic)
- Aurka (aurora kinase A)
- Lyz2 (lysozyme 2)
- Ly6e (lymphocyte antigen 6 family member E)
- Ube2c (ubiquitin-conjugating enzyme E2C)
- Tppp3 (tubulin polymerization-promoting protein family member 3)
- Ccna2 (cyclin A2)
- Slc16a13 (solute carrier family 16, member 13)
- Ccnb1 (cyclin B1)
- Map4k3 (mitogen-activated protein kinase kinase kinase kinase 3)
- Slc25a15 (solute carrier family 25 member 15)
- Slc26a8 (solute carrier family 26 member 8)
- Acsm5 (acyl-CoA synthetase medium-chain family member 5)
- Zfp503 (zinc finger protein 503)
- Birc5 (baculoviral IAP repeat-containing 5)
- Eif4ebp3 (eukaryotic translation initiation factor 4E binding protein 3)
- Akr7a3 (aldo-keto reductase family 7 member A3)
- Kif11 (kinesin family member 11)
